CPC019 HA1E 6H-BRD-K17953061-10.0
Homo sapiens, Enrichr library LINCS L1000 Chem Pert

Set type: genes differentially expressed after treatment with a drug or compound
Resource: https://clue.io/

Up-regulated or higher (118):
PPP1R14D, KCNJ12, NR0B2, ARHGAP22, LOX, PTPRC, LMO4, CNDP2, WSB1, PPP1CA, MARCKS, SMC3, PEA15, ATG3, ATP5F1E, CAND1, SPIDR, AHCYL2, ASMTL, RHOV, KPNB1, PLPBP, CUL5, INF2, MTMR1,
FOXN1, NR0B1, NUDT18, LOC100508797, DDX60, PRAMEF12, NRP1, DKFZP434A062, HAVCR1, PIH1D1, IGFALS, INO80B, IL17RB, COPZ1, BCL6, NPTN, ARHGAP19, PPIA, TBX10, TMPRSS3, L1CAM, APOA1, ATP2A3, IFNA16, DTNA,
UBAP2L, NR4A3, IPO7, PNLIPRP2, WFDC8, BMP3, PROM1, FERMT2, RENBP, ITGA2B, ESR1, ITGB4, CACNB1, MDN1, HSPG2, DYNC1LI2, TCP11L1, MAP3K7, ICA1, ACVR1B, CROCCP3, DNAAF11, PRAMEF11, GSTM1, SYNRG,
TCF12, TBC1D1, IL16, ALPK1, TMEM156, PPP2R5D, ITCH, FKBP1A, ATP2B1, PIP4K2A, KIF22, IL6ST, PODNL1, HTR3A, IQGAP1, APOF, ANXA2P1, IFNW1, SEC63, SNAP25, INPP5B, KDM4B, PRR16, PRDM5, ALG12,
NOX1, LTBR, TMEM161A, NTRK2, TCF3, RBM42, TEX10, MLNR, TIMM44, MAPRE3, PTP4A2, PPFIBP2, NFKBIE, NRF1, PITPNM1, TAPBPL, PDE4DIP, PKIG

Down-regulated or lower (115):
- GBE1 (1,4-alpha-glucan branching enzyme 1)
- DDR1 (discoidin domain receptor tyrosine kinase 1)
- GAS2 (growth arrest specific 2)
- CTNND1 (catenin delta 1)
- PRKCQ (protein kinase C theta)
- RHOV (ras homolog family member V)
- CHIC2 (cysteine rich hydrophobic domain 2)
- GTF2E2 (general transcription factor IIE subunit 2)
- SCP2 (sterol carrier protein 2)
- KIT (KIT proto-oncogene, receptor tyrosine kinase)
- YJU2 (YJU2 splicing factor homolog)
- AKAP10 (A-kinase anchoring protein 10)
- HEG1 (heart development protein with EGF like domains 1)
- SH3BP5 (SH3 domain binding protein 5)
- ADCY2 (adenylate cyclase 2)
- VGLL4 (vestigial like family member 4)
- CCDC59 (coiled-coil domain containing 59)
- TP53BP1 (tumor protein p53 binding protein 1)
- AMDHD2 (amidohydrolase domain containing 2)
- KIF14 (kinesin family member 14)
- CDH15 (cadherin 15)
- AKAP1 (A-kinase anchoring protein 1)
- PSMC6 (proteasome 26S subunit, ATPase 6)
- C11orf71 (chromosome 11 open reading frame 71)
- PRCP (prolylcarboxypeptidase)
- ASIC3 (acid sensing ion channel subunit 3)
- CARMIL1 (capping protein regulator and myosin 1 linker 1)
- GGTLC2 (gamma-glutamyltransferase light chain 2)
- PTK2B (protein tyrosine kinase 2 beta)
- CD86 (CD86 molecule)
- GHITM (growth hormone inducible transmembrane protein)
- COPS7A (COP9 signalosome subunit 7A)
- BLVRA (biliverdin reductase A)
- BABAM2 (BRISC and BRCA1 A complex member 2)
- ADGRE5 (adhesion G protein-coupled receptor E5)
- CNOT4 (CCR4-NOT transcription complex subunit 4)
- CRYGC (crystallin gamma C)
- CNOT6 (CCR4-NOT transcription complex subunit 6)
- CHKA (choline kinase alpha)
- BMP1 (bone morphogenetic protein 1)
- CD84 (CD84 molecule)
- CNTNAP1 (contactin associated protein 1)
- CEP85 (centrosomal protein 85)
- ZNF862 (zinc finger protein 862)
- STAT5B (signal transducer and activator of transcription 5B)
- ATXN7L1 (ataxin 7 like 1)
- ADM (adrenomedullin)
- CSRP1 (cysteine and glycine rich protein 1)
- APPBP2 (amyloid beta precursor protein binding protein 2)
- BRD4 (bromodomain containing 4)
- EIF4A1 (eukaryotic translation initiation factor 4A1)
- EZH1 (enhancer of zeste 1 polycomb repressive complex 2 subunit)
- C10orf88 (chromosome 10 open reading frame 88)
- UBE3B (ubiquitin protein ligase E3B)
- NUS1P3 (NUS1 pseudogene 3)
- TIMP2 (TIMP metallopeptidase inhibitor 2)
- COMMD4 (COMM domain containing 4)
- CD59 (CD59 molecule (CD59 blood group))
- LYRM1 (LYR motif containing 1)
- SLC25A14 (solute carrier family 25 member 14)
- FLOT1 (flotillin 1)
- SLC75A1 (solute carrier family 75 member 1)
- COL8A1 (collagen type VIII alpha 1 chain)
- CHMP6 (charged multivesicular body protein 6)
- CASP3 (caspase 3)
- PSMD9 (proteasome 26S subunit, non-ATPase 9)
- COL19A1 (collagen type XIX alpha 1 chain)
- GRIN1 (glutamate ionotropic receptor NMDA type subunit 1)
- CEBPE (CCAAT enhancer binding protein epsilon)
- CLASP2 (cytoplasmic linker associated protein 2)
- ABLIM1 (actin binding LIM protein 1)
- HAMP (hepcidin antimicrobial peptide)
- CRHR2 (corticotropin releasing hormone receptor 2)
- APC2 (APC regulator of Wnt signaling pathway 2)
- ZNHIT6 (zinc finger HIT-type containing 6)
- SORBS3 (sorbin and SH3 domain containing 3)
- BTG3 (BTG anti-proliferation factor 3)
- CEP83 (centrosomal protein 83)
- CCN2 (cellular communication network factor 2)
- ZNHIT2 (zinc finger HIT-type containing 2)
- FCMR (Fc mu receptor)
- ESRRA (estrogen related receptor alpha)
- CDKN2A (cyclin dependent kinase inhibitor 2A)
- PAPPA2 (pappalysin 2)
- DPYD (dihydropyrimidine dehydrogenase)
- DNAJC9 (DnaJ heat shock protein family (Hsp40) member C9)
- AP1M2 (adaptor related protein complex 1 subunit mu 2)
- CRIPT (CXXC repeat containing interactor of PDZ3 domain)
- ASGR2 (asialoglycoprotein receptor 2)
- DAXX (death domain associated protein)
- EED (embryonic ectoderm development)
- AIMP2 (aminoacyl tRNA synthetase complex interacting multifunctional protein 2)
- JMJD6 (jumonji domain containing 6, arginine demethylase and lysine hydroxylase)
- ITGB3BP (integrin subunit beta 3 binding protein)
- ICAM1 (intercellular adhesion molecule 1)
- RECK (reversion inducing cysteine rich protein with kazal motifs)
- MELK (maternal embryonic leucine zipper kinase)
- FBXL12 (F-box and leucine rich repeat protein 12)
- BNC2 (basonuclin zinc finger protein 2)
- APOC4 (apolipoprotein C4)
- ZNF79 (zinc finger protein 79)
- ARID5B (AT-rich interaction domain 5B)
- IARS2 (isoleucyl-tRNA synthetase 2, mitochondrial)
- CACNA1I (calcium voltage-gated channel subunit alpha1 I)
- HROB (homologous recombination factor with OB-fold)
- EEF1D (eukaryotic translation elongation factor 1 delta)
- AP3D1 (adaptor related protein complex 3 subunit delta 1)
- SDHB (succinate dehydrogenase complex iron sulfur subunit B)
- CBL (Cbl proto-oncogene)
- CDC25B (cell division cycle 25B)
- GAPDH (glyceraldehyde-3-phosphate dehydrogenase)
- CALM1 (calmodulin 1)
- HOOK1 (hook microtubule tethering protein 1)
- EAF2 (ELL associated factor 2)
- KIAA0753 (KIAA0753)
